Set: Zotarolimus
Species: Homo sapiens
Database: Enrichr library Proteomics Drug Atlas 2023
Set type: proteins whose abundance changes after treatment with a compound
Resource: https://www.nature.com/articles/s41587-022-01539-0

Up-regulated or higher (144):
ABHD4, ACSM3, ACY1, AHNAK2, ALDH4A1, ATG13, BBS10, BET1, CARHSP1, CBX7, CCDC9, CCT6B, CHKB, CHMP1B, CNTRL, COQ8A, CPA4, CSGALNACT2, CTBS, CYBA, CYBC1, CYP24A1, CYP4F11, DHRS7B, DKK1,
DUSP4, DUSP6, ECHDC3, EFCAB14, EGR1, ELK1, ELMO3, ERLEC1, ERO1B, FBXL20, FBXL8, FOXRED2, FTH1, FTL, FUNDC2, FZD1, GAA, GALT, GAS6, GMCL2, GNAZ, GPAT2, GPATCH2L, GUK1, H6PD,
HBA1, HECA, HID1, HLA-F, HM13, HMOX1, HNF4A, HOXB8, HSD17B4, HSD17B8, INHBA, IRS2, JMY, KDSR, KLHDC2, KLHL36, LAMB2, LAMB3, LZTFL1, MAFF, MAP2, MEST, MKS1, MRC2, MSH5,
MSLN, MSRB2, MSX1, MT1E, MT1X, MT2A, MUTYH, NAPRT, NDRG1, NEBL, NIPSNAP3A, NME3, NMRAL1, NPHP4, NQO1, NTSR1, PBXIP1, PCMTD2, PDCD4, PDIA4, PEMT, PER2, PGM3, PIR, PLEC,
PLSCR3, PNPLA2, PNPLA8, PPP2R5C, PPT1, PRSS23, PTGES, REX1BD, RTN2, SCARA3, SEC11C, SEC24D, SERPINE1, SIAE, SIGIRR, SIVA1, SLC25A52, SLC9D1, SPATA20, SPSB3, STMN2, SULT1A1, SULT1A3, TBC1D17, TCEA2,
TCEAL4, TDRD9, TMEM129, TMEM179B, TMEM260, TMOD2, TMTC2, TRABD, TRAPPC6A, TTYH3, TYSND1, ULK1, UNG, WDTC1, ZBTB44, ZC3H6, ZNF160, ZNF22, ZNF664

Down-regulated or lower (146):
AAGAB, ABCF2, ABTB2, ACBD6, AEBP2, AEN, AGAP1, AMOTL1, ANKRD52, ARMC7, ASAP3, ASNS, ATP6V1F, AURKA, AURKAIP1, BAIAP2, BAIAP2L1, BAZ1A, BCL9, BMPR1A, BUB1, BUB1B, CABLES1, CADPS, CALCOCO2,
CCDC158, CCDC170, CCDC66, CCNB1, CCNB2, CDC20, CDC34, CEBPB, CENPE, CEP72, CHD9, CHKA, CLCN5, CPAP, CPNE5, CPNE8, CRABP2, CYTH1, DEPDC7, DIPK1B, DIXDC1, DNAJB5, DOHH, DZIP3, EIF1AD,
FAM110A, FAM193A, FARP2, FPGS, GCH1, GLRX, GPT2, GTF2A1, HERPUD1, HMBOX1, HMGCR, HMGCS1, HNRNPU, IFITM3, IFRD1, IPPK, KBTBD8, KIF20B, KMT5A, LPIN1, MAPKBP1, MCMBP, MCPH1, METTL2A, MKLN1,
MTMR4, NABP1, NAGS, NAV1, NAV3, NBPF20, NDFIP2, NECAP1, NECTIN3, NPRL2, NR1D2, PABPC1, PARP16, PCK2, PCSK9, PEX5, PIMREG, PLK1, POLH, PPP1R15B, PPP3CC, PRAME, PSAT1, PSRC1, RCHY1,
RFK, RNF111, RNF25, SCD, SEC14L1, SEMA7A, SEPTIN4, SESN2, SH2D5, SHCBP1, SHQ1, SLC1A3, SLC1A4, SLC1A5, SLC3A2, SLC7A11, SLC7A5, SLC7A6, SMOX, SMTN, SON, STC2, STEAP1, TET2, TFAP2E,
TIMM8B, TNS2, TRIM62, TTK, TTLL4, TUBE1, TUFT1, UBAP1, UBE2C, UBE3D, UCK1, UCK2, VIM, XTBD1, YPEL5, ZCCHC2, ZNF124, ZNF281, ZNF77, ZRANB1, ZUP1
